Gene list: SLC25A4
Species: Homo sapiens
Database: Harmonizome dataset LINCS L1000 CMAP CRISPR Knockout Consensus Signatures
Description: solute carrier family 25 (mitochondrial carrier; adenine nucleotide translocator), member 4. This gene is a member of the mitochondrial carrier subfamily of solute carrier protein genes. The product of this gene functions as a gated pore that translocates ADP from the cytoplasm into the mitochondrial matrix and ATP from the mitochondrial matrix into the cytoplasm. The protein forms a homodimer embedded in the inner mitochondria membrane. Mutations in this gene have been shown to result in autosomal dominant progressive external opthalmoplegia and familial hypertrophic cardiomyopathy. [provided by RefSeq, Jun 2013] (NCBI Entrez Gene Database, 291)
Link: https://ncbi.nlm.nih.gov/gene/291
Set type: gene perturbation
Association: gene-gene associations by differential expression of gene A following perturbation of gene B
Measurement: gene expression by L1000 assay

Increased expression (249):
XIC, WT1, CXCR4, KYNU, CAMK2N1, PBX1, MECOM, SQOR, PRPF4, CLEC2B, CCL5, CXCL10, MDFIC, PEG3, MSLN, ABHD4, ALDH7A1, TNFAIP2, ABCG1, TNFAIP3, AKR1C3, AKR1B10, PRSS21, ACOT7, LAPTM4B,
CLEC11A, MUC4, SMC1A, CTSS, PDCD4, MEIS1, GZMB, ANO1, XPO7, JADE3, CCR7, ITK, SST, CTSC, CD8A, CCNF, CLDN10, MTHFD1, GZMK, CNTN1, STXBP6, CDC42BPB, SLC31A2, DAZAP2, MNAT1,
ETHE1, NTS, CXCL9, FRMD4B, AVPI1, FTH1, NCAPD2, NBL1, PRDX6, ADAM28, MMP12, CHST1, FOXL2, CD69, HERPUD1, SNRPB, IL2RB, UBR7, MUC16, CSRP3, PDZD2, ATP6V1B1, NR4A2, ORC1, PTGER4,
GCLC, TNFRSF21, TARP, WNT5A, RUNX3, ROBO1, HSP90B1, SF3B3, LZTS3, LTA4H, DDHD2, GSTP1, GZMA, ESR1, TCIM, RFC5, IRF1, MYRF, MAGEA3, SLC23A2, GRAMD2B, PCNA, ENPP2, AMPD3, IARS2,
ZFP36L2, NUP37, MYO5C, ADAMDEC1, DOCK10, STX6, CXCL11, PRKCA, NKG7, PCCB, SMC2, DEFB1, XCL1, VANGL1, NLRP2, ALDH2, CRYBG3, SLC6A14, CYTIP, ARRB2, GPX2, CCT4, EPB41L1, SCGB2A1, COL4A5,
IL10RA, ASF1A, MMD, CDCA4, SYNGR3, FBXO21, AREL1, FBL, OLFML2A, ATP5MJ, JADE2, NDFIP1, EMX2, EPHX1, MCM9, MPO, PTCH1, GPR171, FZD5, RNF167, IL15RA, FBXO11, SPINT2, EIF4B, CEBPB,
LITAF, TAB2, ASRGL1, GABRE, TRAF3, FECH, RGS1, RNF130, ZNF217, IFITM1, STAT4, CPD, PLAU, ARNT2, UPK1B, MUC5AC, TIMM22, SREBF1, SET, RHOF, ERH, FGFBP1, PTGER3, NR1H3, ARHGEF3,
COL15A1, PIGN, IL2RG, ZNF395, GPR183, DTX4, MGAM, SGPP1, PDE8A, NUCKS1, SPR, APOBEC3G, ATP2B2, PLBD1, OXA1L, LARS2, ASH2L, DRC9, OSR2, RAB22A, LIMA1, MALT1, TNFSF4, CREB3L2, MIS18A,
PSMC4, RPP38, CYP27B1, GRAMD1C, TDP1, QPRT, CREB3L1, RRBP1, NRGN, TLK1, CX3CL1, SI, GZMH, GANAB, CRTAM, GSTA1, KCNN4, TFAP2C, C1orf115, ALAD, BTG3, TGIF1, MAGEA12, HUWE1, PRPS2,
HNRNPC, ABCC4, AURKB, CLNS1A, UNG, CDC42BPA, IL15, CPS1, VRK2, SFPQ, VPS72, ATRN, ERMP1, SGPL1, MACROH2A1, GPI, ERLIN2, COG2, CD2, BAMBI, PTBP3, MRPS28, TRPS1, HSPA8

Decreased expression (248):
SLC25A4, ACTA1, RPS4Y1, FHL1, SLN, CRYAB, CKM, TNNC1, MYL1, DES, HSPB8, MYL2, TNNC2, ACTC1, MYBPC1, TTN, KLHL41, NNMT, PDLIM3, TNNI2, MYOT, EIF1AY, SYNM, MYH2, AKAP12,
AZGP1, MB, KRT19, TNC, MT1M, ACTN2, HSPB7, TNNI1, MYL11, PDE4DIP, TPM3, PLN, THBS4, LTF, RRAGD, KDM5D, COX7A1, SMPX, PPP1R3C, FABP7, EEF1A2, MGP, ACSL1, ATP2A1, PYGM,
ATP1A2, FRZB, TNNT1, CHRDL1, PCOLCE2, MYBPC2, MX1, LDB3, CXCL14, SLC1A1, NRN1, ADH1B, REEP1, TCAP, CASQ2, SCRG1, APOD, IFI6, DDX3Y, MYOZ1, PDLIM5, TACSTD2, GPX3, ENO3, TNFAIP6,
ZBTB18, SORBS2, ADIRF, RETREG1, TPPP3, KDM3A, CAPN3, SERPINA3, MYOZ2, TNNT3, PLA2G2A, TPM2, QPCT, COQ8A, GNG11, PKIA, SDC2, AK1, SORBS1, PERP, BEX1, CENPU, COX6A2, SYBU, CKMT2,
FABP4, SLC16A6, CHI3L2, UCHL1, CA3, MYL3, PENK, TAGLN, SYNPO2L, S100A7, NEBL, PITX3, LCP1, EMP1, LIMCH1, PRUNE2, ISG15, CFD, PAPSS2, TUBB2B, MYH7, IFIT1, MFAP5, PLAAT3, PCDH9,
MYOM1, DOK5, MT1X, ASNS, IFI44L, TIMP3, NAMPT, RYR1, ZBTB16, DCLK1, FN1, GMPR, GRB14, IGFBP6, CLEC3B, CXCL12, DYNLL1, PPP1R1A, RCAN1, ALOX5, SGCG, SH3BGR, PLPP3, SOX9, ANKRD10,
GPRC5A, POSTN, ANK2, TPSAB1, PID1, ARHGAP29, AMPD1, TFPI, S100A8, CCN2, IL6, IRF7, F3, ITGA7, FGF13, KRT14, FXYD1, PXDC1, CLIC5, PTP4A3, AEBP1, SERPING1, MARCKSL1, ELN, MMP1,
LMOD1, DCN, PHLDA2, PLAAT1, ABCA8, SERPINB8, KCNS3, IFI27, COMP, MT1E, HLA-DQA1, LEPR, DCT, HMGB2, CASQ1, SPINK2, KLF2, POLR2D, TSPYL5, KANK1, COL11A1, HSPB3, ASPN, SLCO4A1, MET,
SPOCK1, RND3, TRDN, CASP2, CNN1, ADCY2, NES, CCN3, CNN3, APOBEC2, AGA, MT1G, MBOAT7, TENT5A, LGR5, FLNC, GSTT1, SCN3A, RNF128, GALNT7, ALDH3A2, SERPINA5, FERMT2, PTN, GATA3,
PMP22, MYH1, NT5E, ADRB2, FGFR1, HLA-B, TMEM45A, FIS1, MTCL1, TYRP1, VAV3, MAOB, SOX11, RUBCNL, ID4, KRT15, MYH3, TSPAN7, ECM1, TCL1A, PMEL, RGS4, ACTG2
